Organism: Homo sapiens
Source: Enrichr library RummaGEO DrugPerturbations 2025
Set type: genes differentially expressed after treatment with a drug or compound
Resource: https://rummageo.com/

Up-regulated or higher (571):
ABCD3, ABHD10, ABHD5, ACSL3, ACSL5, ACTR2, ACYP1, ADIPOR1, ADM, ADPRH, AGFG1, AGL, AGPS, AGTPBP1, AIDA, AKAP11, AKR1B10, ALDH9A1, ALG6, ANKRD50, ANP32E, AP5M1, APH1B, API5, APOL3,
ARHGAP18, ARHGAP29, ARHGAP5, ARL2BP, ARL6IP1, ARMC1, ARPP19, ARRDC3, ARSH, ASAH2B, ASF1B, ASPH, ASTE1, ATOSA, ATP10D, ATP11B, ATP13A3, ATP5MK, ATP5PB, ATP6V0A4, AZIN1, B2M, BAG5, BARD1, BATF,
BAZ1A, BCL11B, BCL2L2-PABPN1, BLZF1, BORA, BRCA2, BTAF1, BUB3, BZW1, C1GALT1, C4orf46, C5orf15, C5orf22, C8orf44-SGK3, CALM2, CALU, CAND1, CAP1, CAPN7, CARD16, CASP1, CASP3, CASP4, CASP7, CASP8AP2,
CCNE2, CCNT1, CCNT2, CCP110, CD164, CD44, CD55, CD58, CDC50A, CDC5L, CDC6, CDC7, CDK1, CDKN3, CEBPZ, CENPQ, CENPU, CEP295, CEP350, CFAP97, CFL2, CHML, CHMP5, CHUK, CIP2A,
CITED2, CKS2, CLDN1, CLDND1, CLEC2D, CLTC, CMPK1, CNIH1, CNOT2, CNOT7, COLEC11, COPS2, COPS8, COXFA4, CREG1, CTBS, CTNNAL1, CTNNB1, CXCR4, CYBRD1, DCK, DCLRE1A, DCPH1, DCUN1D4, DDI2,
DDIAS, DDX3X, DDX5, DEPDC1, DERL1, DESI2, DHX15, DHX40, DHX9, DICER1, DIS3, DMAP1, DMXL2, DNA2, DNAJC3, DONSON, DSG2, DTL, DUSP10, DUT, DYNLT3, E2F8, EED, EFEMP1, EGLN3,
EIF1AX, EIF2S1, ELF2, ELL2, ELOF1, ELOVL5, EMP1, ENPP4, EPAS1, EPB41L5, EPC2, ERH, ESCO2, ESD, ETFRF1, EXO1, EXOC5, EZH2, F13B, FAM111A, FAM111B, FAM13B, FAM76B, FASTKD3, FBXO28,
FBXO30, FIGNL1, FIRRM, FKBP5, FLRT3, FLVCR2, FNDC3A, FNIP2, FOXC1, FOXN2, FPGT, FRS2, FSCN1, FYTTD1, GALNT1, GBP1, GCH1, GDA, GEN1, GGCT, GGH, GGPS1, GJB3, GLIPR1, GLRB,
GLS2, GMFB, GMPS, GNA13, GNB4, GNPDA2, GPHRA, GPNMB, GPR87, GTF2A1, GTF2B, H3-3B, HADHB, HAT1, HDAC2, HEATR5A, HEG1, HIF1A, HIPK3, HLA-DOB, HMGB1, HNRNPH2, HOOK1, HPRT1, HSD17B12,
HSPH1, ICMT, ID2, IFIT5, IFNGR1, IFNGR2, IFT25, IL17RB, IL22RA1, IL6, INSIG2, INTS7, IQCB1, ITGA5, KANSL1L, KIAA0040, KIAA0232, KIAA1586, KLF3, KLHDC8A, KLHL15, KLHL23, KLHL28, KLHL5, KPNA3,
KRT17, KRT40, LACC1, LAMP2, LANCL1, LAPTM4A, LCOR, LIFR, LRIF1, LRRC40, LRRC8C, LYPD5, LYPLA1, LYSMD3, M6PR, MAD2L1, MAGOHB, MAL2, MAP1LC3B, MAP3K1, MAP3K2, MAPK1, MAPK1IP1L, MBNL2, MCM10,
MCMBP, MED13, MED14, MED23, MELK, MFSD1, MIOS, MMGT1, MMS22L, MOB1A, MORC3, MOSMO, MTF2, MTMR6, MYBL1, MYCBP, MYNN, MZT1, NAA50, NCEH1, NCKAP1, NDC1, NDFIP2, NEDD1, NEDD9,
NEK7, NEMP1, NETO2, NFAT5, NHLRC3, NKX3-1, NPAT, NPC2, NRAS, NRIP3, NUFIP2, NUP58, NXT2, OAT, ORC3, ORMDL1, OSBPL8, OSBPL9, OSTF1, PALS1, PAPSS2, PAQR3, PARP9, PCMT1, PCMTD1,
PCNA, PDCD10, PDHX, PDS5B, PELI1, PEX3, PGGT1B, PGM2, PGM3, PHIP, PIAS1, PIGA, PIGF, PIK3R4, PITPNB, PKN2, PLAA, PLCXD2, PMAIP1, POLD3, POLE2, POLR2B, POLR2M, POT1, PPP1CB,
PPP3R1, PPP6C, PPTC7, PREPL, PRKAR1A, PRMT9, PRNP, PRRG1, PSMA1, PSMA3, PSMA5, PSMB4, PSMB8, PSMB9, PSMC6, PSMD14, PTAR1, PTBP3, PTDSS1, PTPRR, PUM2, QSER1, RAB11A, RAB11FIP2, RAB14,
RAB1A, RAB23, RAB27B, RAB8B, RABGGTB, RAD54B, RANBP6, RAP1A, RAP1B, RAP2A, RASSF3, RAVER2, RBAK-RBAKDN, RBBP7, RBMS1, RBX1, RC3H1, RC3H2, RCHY1, RDH11, RFC3, RIC8B, RIDA, RIMOC1, RLF,
RLN2, RMI1, RNF103, RNF11, RNF138, RNF2, RO60, RPAP3, RPE, RRM1, RSL24D1, RSPRY1, SACK1B, SACS, SAP18, SCOC, SDCBP, SEC14L2, SEC23IP, SEC24A, SEC62, SEC63, SEL1L, SEL1L3, SELENOF,
SELENOI, SENP1, SERINC1, SF3B1, SF3B6, SH3BGRL, SKIL, SLC22A15, SLC25A24, SLC25A30, SLC30A9, SLC35A5, SLC35G1, SLC36A4, SLC41A2, SLC44A1, SLC6A8, SLFN12, SMC6, SNRPG, SNX10, SOAT1, SOAT2, SOCS4, SPCS2,
SPNS1, SPTSSA, SRP9, SSR3, STAT1, STK26, STK38L, STOM, STT3B, STXBP5, STYX, SUB1, SUCO, SUMO2, SYNC, TANK, TBC1D23, TC2N, TCEAL8, TCF19, TDRD7, TENT5A, TEX30, TFAM, TGFBI,
THBS1, TIFA, TIPARP, TLCD4, TLCD4-RWDD3, TLR2, TM9SF2, TM9SF3, TMCO1, TMED7, TMEM106C, TMEM126B, TMEM144, TMEM161B, TMEM167A, TMEM170B, TMEM263, TMEM38B, TMEM50A, TMEM59, TMPRSS13, TMTC3, TMX1, TMX4, TNKS2,
TNPO1, TOMM5, TOPBP1, TOR1AIP1, TRMT10C, TSPAN13, TSPAN2, TSPAN3, TSPAN6, TTK, TUBB2A, TXN2, TXNDC16, TXNL1, TXNRD1, U2SURP, UAP1, UBE2D1, UBE2E1, UBE2K, UBE2T, UBE4A, UBL3, UBR3, UCHL5,
UFL1, UFM1, UGCG, UHMK1, UHRF2, USO1, USP1, USP12, USP15, USP37, VAPA, VPS29, VTA1, WASHC4, WDHD1, WDR36, WDR43, WDR76, XRCC5, YBX1, YOD1, YTHDF2, YTHDF3, YWHAQ, ZBED6,
ZBTB1, ZBTB6, ZC3HAV1, ZDHHC21, ZFP1, ZMAT3, ZMPSTE24, ZNF106, ZNF189, ZNF267, ZNF281, ZNF367, ZNF443, ZNF484, ZNF644, ZNF780A, ZNF800, ZNF860, ZNF878, ZRANB1, ZUP1

Down-regulated or lower (89):
- FHIT (fragile histidine triad diadenosine triphosphatase)
- FAM241A (family with sequence similarity 241 member A)
- SLC7A14 (solute carrier family 7 member 14)
- MUC17 (mucin 17, cell surface associated)
- MEIS2 (Meis homeobox 2)
- SLC36A2 (solute carrier family 36 member 2)
- OR3A3 (olfactory receptor family 3 subfamily A member 3)
- ZNF383 (zinc finger protein 383)
- CATIP (ciliogenesis associated TTC17 interacting protein)
- CCL16 (C-C motif chemokine ligand 16)
- MYH11 (myosin heavy chain 11)
- RNF103-CHMP3 (RNF103-CHMP3 readthrough)
- TRPS1 (transcriptional repressor GATA binding 1)
- H1-3 (H1.3 linker histone, cluster member)
- MGMT (O-6-methylguanine-DNA methyltransferase)
- CCDC88C (coiled-coil and HOOK domain protein 88C)
- C15orf40 (chromosome 15 open reading frame 40)
- IL5RA (interleukin 5 receptor subunit alpha)
- GSG1L2 (GSG1 like 2)
- COL9A2 (collagen type IX alpha 2 chain)
- XKR5 (XK related 5)
- PSG2 (pregnancy specific beta-1-glycoprotein 2)
- SKOR2 (SKI family transcriptional corepressor 2)
- MOG (myelin oligodendrocyte glycoprotein)
- GGT5 (gamma-glutamyltransferase 5)
- TIE1 (tyrosine kinase with immunoglobulin like and EGF like domains 1)
- COL6A3 (collagen type VI alpha 3 chain)
- FASN (fatty acid synthase)
- GTPBP6 (GTP binding protein 6)
- PLK1 (polo like kinase 1)
- OR10H1 (olfactory receptor family 10 subfamily H member 1)
- BBS5 (Bardet-Biedl syndrome 5)
- BTBD9 (BTB domain containing 9)
- TIPE1 (TNF alpha induced protein 8 like 1)
- CABP4 (calcium binding protein 4)
- MYO15A (myosin XVA)
- LIME1 (Lck interacting transmembrane adaptor 1)
- TRPC3 (transient receptor potential cation channel subfamily C member 3)
- DPPA4 (developmental pluripotency associated 4)
- KIF26B (kinesin family member 26B)
- COL26A1 (collagen type XXVI alpha 1 chain)
- SCRIB (scribble planar cell polarity protein)
- HTR3B (5-hydroxytryptamine receptor 3B)
- EFCAB3 (EF-hand calcium binding domain 3)
- GOLGA8B (golgin A8 family member B)
- SDK1 (sidekick cell adhesion molecule 1)
- ACER1 (alkaline ceramidase 1)
- ASTN2 (astrotactin 2)
- PGLYRP3 (peptidoglycan recognition protein 3)
- SHANK2 (SH3 and multiple ankyrin repeat domains 2)
- ARHGAP39 (Rho GTPase activating protein 39)
- SIGLEC10 (sialic acid binding Ig like lectin 10)
- ADGRD2 (adhesion G protein-coupled receptor D2)
- UQCRHL (ubiquinol-cytochrome c reductase hinge protein like)
- SLCO1B1 (solute carrier organic anion transporter family member 1B1)
- PKNOX2 (PBX/knotted 1 homeobox 2)
- TRAPPC9 (trafficking protein particle complex subunit 9)
- ATN1 (atrophin 1)
- NPIPB3 (nuclear pore complex interacting protein family member B3)
- SOCS2 (suppressor of cytokine signaling 2)
- TSNARE1 (t-SNARE domain containing 1)
- RRBP1 (ribosome binding protein 1)
- ATP6V0D2 (ATPase H+ transporting V0 subunit d2)
- SMARCA4 (SWI/SNF related BAF chromatin remodeling complex subunit ATPase 4)
- TNRC18 (trinucleotide repeat containing 18)
- ATP9B (ATPase phospholipid transporting 9B)
- NCOR2 (nuclear receptor corepressor 2)
- CNTN3 (contactin 3)
- SORCS2 (sortilin related VPS10 domain containing receptor 2)
- FCGR2A (Fc gamma receptor IIa)
- SOX12 (SRY-box transcription factor 12)
- GDPGP1 (GDP-D-glucose phosphorylase 1)
- PCSK5 (proprotein convertase subtilisin/kexin type 5)
- SCAF1 (SR-related CTD associated factor 1)
- CSTL1 (cystatin like 1)
- MDM4 (MDM4 regulator of p53)
- SCIMP (SLP adaptor and CSK interacting membrane protein)
- FEM1C (fem-1 homolog C)
- PARD3 (par-3 family cell polarity regulator)
- CEACAM5 (CEA cell adhesion molecule 5)
- ACSL6 (acyl-CoA synthetase long chain family member 6)
- NIBAN3 (niban apoptosis regulator 3)
- KDM4B (lysine demethylase 4B)
- NEDD4 (NEDD4 E3 ubiquitin protein ligase)
- PRRG3 (proline rich and Gla domain 3)
- ADAMTS2 (ADAM metallopeptidase with thrombospondin type 1 motif 2)
- MMACHC (metabolism of cobalamin associated C)
- SHOX (SHOX homeobox)
- RPTOR (regulatory associated protein of MTOR complex 1)

Gene list: GSE169617 1 V 3 AZACITIDINE HUMAN
Study: GSE169617
